Experiment: NR3C1 KD HUMAN GSE50588 CREEDSID GENE 2808 UP
Species: Homo sapiens
Database: ChEA3 benchmark signatures
Content: genes that go up after a single transcription factor is knocked out, knocked down or overexpressed (GEO study)

Genes (283):
NPL, LMAN2, PGAP6, GRAP, ASB2, CALML4, CCNO, IMPA1, SERPINB10, RRBP1, CUL1, RSAD2, CHRNB4, PGK1, IP6K1, ANKRD22, CLRN1, FSCN1, GSDMA, PFKFB3, PRUNE1, ATP6V0B, BIRC3, CTSS, CCL17,
H1-2, PIK3IP1, ROGDI, SLC26A6, TMEM106C, POFUT4, TNFRSF9, LGMN, JAGN1, ZNF713, DENND5A, SLC35D2, NR4A2, TCHP, GOLGA8B, HLA-DRB6, PSMB8, APOBEC3G, ZNF557, MEA1, CXCR4, NCEH1, PGAP3, TTK, BAZ2B,
CRACR2B, RNASE6, SNX22, SKA1, BIRC6, CLIP3, CETP, SLC16A3, JOSD1, CLEC4D, TRAPPC4, VGLL4, TENT5A, ATP5MF, DERL1, UTS2, TMEM131, SMG8, IL4I1, CARD11, THUMPD3, CIITA, CCL22, ZNF18, MYH10,
LRRC40, PLEKHG7, MANEAL, OPRL1, RPL8, ITPK1, APP, RASSF7, ESRP2, PFKFB4, PLEKHH3, H2BC12, TIMMDC1, CD1D, TCEANC2, ARHGAP19, MNS1, LNPK, HBP1, ORMDL3, FDXACB1, INSM1, SLC25A10, ZNF564, CIRSR,
ZSWIM8, ZNF860, COG4, SIT1, GPANK1, IFITM3, PDCD10, MVP, SNX11, CCDC51, CYSTM1, ATP6V1E1, CD163L1, NCF4, SLC8A3, ZNF426, RGS2, LGALS8, TMEM200A, MOV10, GALM, EPB41L4A, ZNF331, KCNE5, MRPL22,
RAB33A, ATP7A, MMS19, TAPBP, APAF1, RSL1D1, RNF113A, SLC17A9, PPP1R16A, ERH, AQP9, UPB1, CFAP91, TAF2, PNPLA8, DICER1, ACSS1, PLAAT2, TOR3A, TNFRSF17, ZNF823, CCT3, PLOD1, KDM3A, SLC2A1,
XIST, RHOU, XPNPEP1, CXCL10, FBXO42, ANKRD37, SPPL2A, ILK, CSE1L, IFI27, TCIRG1, WAPL, DDX60, XPO1, SATL1, FLVCR2, SLC25A12, CBR1, FMNL1, NSMCE3, POLR1C, RPL23, CREB3L4, ALPK1, SASH3,
FAM168A, NARF, MOB3A, PPP1CA, TNFSF13B, PLAAT4, TESC, CYB561A3, NDUFB9, GNG11, EAPP, SFXN3, TBC1D17, LRRC31, HERC6, NPC1, ADGRG5, INSIG2, TES, MEGF8, PPP2R5A, IFFO1, CERKL, DNAJC12, SLAMF1,
TAP1, FAM149A, PGM1, FBXL20, IFNG, LHFPL2, CBR3, OGT, STAT2, CLLU1-AS1, USF2, IGFLR1, NBAS, UBAP1, RNGTT, KCNJ16, SNN, CARHSP1, DCUN1D4, PCED1B, CA5B, KAT6A, ELOF1, CD244, SPINT2,
FUT8, CD200, FIRRE, SDC4, DNAJC11, NHLRC2, ELF2, LTA, NOTCH1, CYP1B1, RFX5, DOK2, ADIRF, IDH1, CD86, IL24, ST3GAL6, PCMTD1, SLC2A5, NCAPD3, GEMIN4, HCFC2, PSAP, P2RX6P, AGRN,
HRH1, HSH2D, ALDOC, NOD2, OAZ2, QPRT, TXNIP, CYB5R2, GPATCH2L, CNTNAP1, CDCA2, B3GALNT1, GRAMD1A, TXNDC9, HCP5, IFI16, GLDC, FCRL2, TRIM69, CXCL9, CCR7, TIPE3, EXOC3, TBC1D10C, ST3GAL4,
RNF185, LPCAT1, ABHD14B, CERS5, MGAT5, PFDN1, RAB11A, CIMAP1B
